# MLN 8237

Organism: Homo sapiens
Source: Harmonizome dataset DeepCoverMOA Drug Mechanisms of Action
Set type: drug perturbation
Association: gene-small molecule associations by differential expression of gene following small molecule perturbation
Measurement: protein expression by mass spectrometry

High expression (99):
CDKN1A, MDM2, BORA, SERPINE1, TP53, PRF1, KIF20A, TP53I3, GALNT5, SULF2, AURKA, HEXD, CCND1, HMMR, VIM, SMTN, CKAP2, GAS2L3, POLH, PRR11, TROAP, TDG, CCNB1, CDCA3, PHLDA3,
INCENP, AKT1S1, CCNG1, SHCBP1, LIPT1, KIF14, SEMG1, HJURP, KIF2C, FGFR1OP2, SYNE3, CKAP2L, PTTG1, DHRS2, CDCA8, FAS, CDKN1B, AURKB, TOB1, BRSK2, MED10, CEBPZOS, ZNF276, GDF15, PLK1,
PDCD4, SGO2, CLU, SYN2, PRC1, ZC3H6, HSP90AB3P, RRM2B, SRD5A3, SACK1D, GTSE1, UNC13C, ZNF444, LAMA3, DLGAP5, RBL2, KIF23, CCDC90B, CDCA2, FRMPD1, ELL3, LAMC2, KIF16B, CENPE, DES,
KNSTRN, NT5E, TOP2A, CENPF, GPR161, GAS6, ADAMTS7, CLTB, BIRC5, FDXR, NEU1, NUSAP1, TIMM8B, TRPM4, NRXN3, YPEL5, CSGALNACT2, SLC25A44, BCORL1, DNLZ, LMO7, ERCC6, FAT4, RINL

Low expression (100):
- DHRS3 (dehydrogenase/reductase 3)
- H1-2 (H1.2 linker histone, cluster member)
- H1-3 (H1.3 linker histone, cluster member)
- C6orf62 (chromosome 6 open reading frame 62)
- H1-4 (H1.4 linker histone, cluster member)
- CHST15 (carbohydrate sulfotransferase 15)
- JOSD1 (Josephin domain containing 1)
- ATP9A (ATPase phospholipid transporting 9A)
- LRIG3 (leucine rich repeats and immunoglobulin like domains 3)
- CASP2 (caspase 2)
- SH2D5 (SH2 domain containing 5)
- GREB1 (growth regulating estrogen receptor binding 1)
- YAF2 (YY1 associated factor 2)
- H1-5 (H1.5 linker histone, cluster member)
- ENDOV (endonuclease V)
- COBLL1 (cordon-bleu WH2 repeat protein like 1)
- PLEKHG5 (pleckstrin homology and RhoGEF domain containing G5)
- PIH1D1 (PIH1 domain containing 1)
- ANKRD10 (ankyrin repeat domain 10)
- TMCC3 (transmembrane and coiled-coil domain family 3)
- LRP4 (LDL receptor related protein 4)
- HMGCR (3-hydroxy-3-methylglutaryl-CoA reductase)
- PIK3CD (phosphatidylinositol-4,5-bisphosphate 3-kinase catalytic subunit delta)
- MIB2 (MIB E3 ubiquitin protein ligase 2)
- STARD4 (StAR related lipid transfer domain containing 4)
- GLI2 (GLI family zinc finger 2)
- EXO1 (exonuclease 1)
- DCLRE1A (DNA cross-link repair 1A)
- TRIM13 (tripartite motif containing 13)
- SCD (stearoyl-CoA desaturase)
- RPL26 (ribosomal protein L26)
- FAR1 (fatty acyl-CoA reductase 1)
- SDC4 (syndecan 4)
- FRMD6 (FERM domain containing 6)
- VSIR (V-set immunoregulatory receptor)
- MAPK14 (mitogen-activated protein kinase 14)
- ZNF264 (zinc finger protein 264)
- LTBR (lymphotoxin beta receptor)
- EGR1 (early growth response 1)
- PTPRJ (protein tyrosine phosphatase receptor type J)
- BPTF (bromodomain PHD finger transcription factor)
- INPP5J (inositol polyphosphate-5-phosphatase J)
- COMMD9 (COMM domain containing 9)
- TNK1 (tyrosine kinase non receptor 1)
- MYL3 (myosin light chain 3)
- CEP57 (centrosomal protein 57)
- E2F2 (E2F transcription factor 2)
- JAK1 (Janus kinase 1)
- CEP89 (centrosomal protein 89)
- METTL4 (methyltransferase 4, N6-adenosine)
- SCARA3 (scavenger receptor class A member 3)
- FAM89A (family with sequence similarity 89 member A)
- H2AC18 (H2A clustered histone 18)
- BCOR (BCL6 corepressor)
- HS6ST1 (heparan sulfate 6-O-sulfotransferase 1)
- UGCG (UDP-glucose ceramide glucosyltransferase)
- HELLS (helicase, lymphoid specific)
- AKAP12 (A-kinase anchoring protein 12)
- IQCE (IQ motif containing E)
- SERPINC1 (serpin family C member 1)
- PCLAF (PCNA clamp associated factor)
- HDAC5 (histone deacetylase 5)
- RAD51AP1 (RAD51 associated protein 1)
- HOXA7 (homeobox A7)
- ACVR1 (activin A receptor type 1)
- ZNF624 (zinc finger protein 624)
- CREG1 (cellular repressor of E1A stimulated genes 1)
- FAM111B (FAM111 trypsin like peptidase B)
- ZNF22 (zinc finger protein 22)
- RELT (RELT TNF receptor)
- PPP1R2 (protein phosphatase 1 regulatory inhibitor subunit 2)
- FRRS1 (ferric chelate reductase 1)
- ZNF417 (zinc finger protein 417)
- ESCO2 (establishment of sister chromatid cohesion N-acetyltransferase 2)
- ZNF320 (zinc finger protein 320)
- SGMS1 (sphingomyelin synthase 1)
- ZNF428 (zinc finger protein 428)
- POLR1H (RNA polymerase I subunit H)
- ENO1 (enolase 1)
- WDR76 (WD repeat domain 76)
- TSPAN15 (tetraspanin 15)
- AGFG2 (ArfGAP with FG repeats 2)
- MCOLN1 (mucolipin TRP cation channel 1)
- TOX2 (TOX high mobility group box family member 2)
- RXRG (retinoid X receptor gamma)
- SLC19A2 (solute carrier family 19 member 2)
- PEX19 (peroxisomal biogenesis factor 19)
- CCPG1 (cell cycle progression 1)
- PPP4R4 (protein phosphatase 4 regulatory subunit 4)
- ACE (angiotensin I converting enzyme)
- BRIP1 (BRCA1 interacting DNA helicase 1)
- RGPD8 (RANBP2 like and GRIP domain containing 8)
- NAPEPLD (N-acyl phosphatidylethanolamine phospholipase D)
- C12orf60 (chromosome 12 open reading frame 60)
- SCRN3 (secernin 3)
- SP4 (Sp4 transcription factor)
- IFNGR1 (interferon gamma receptor 1)
- HM13 (histocompatibility minor 13)
- DAAM1 (dishevelled associated activator of morphogenesis 1)
- MAP1LC3B2 (microtubule associated protein 1 light chain 3 beta 2)

Link: https://pubchem.ncbi.nlm.nih.gov/compound/24771867
